# AF-28-FX20_0.01uM

Organism: Homo sapiens
Source: Harmonizome dataset NIBR DRUG-seq U2OS MoA Box Gene Expression Profiles
Set type: drug perturbation
Association: gene-drug perturbation associations by differential expression of gene following drug perturbation
Measurement: gene expression by RNA-seq

Dose=0.01uM, Probenecid, TRPV2 (Vanilloid VR2 Receptor) Agonists;MRP-1 Inhibitors targeting ABCC1, SLC22A6, TRPV2 (Novartis, 4911)

Increased expression (2):
ELOB, ROMO1

Decreased expression (1):
KIF3B

Link: https://pubchem.ncbi.nlm.nih.gov/compound/4911
